Organism: Homo sapiens
Source: Enrichr library RNAseq Automatic GEO Signatures Human
Set type: genes differentially expressed between conditions of a GEO RNA-seq study

Up-regulated or higher (250):
ACSL5 ADAM28 ADAMDEC1 ADGRG5 ADRA1A ADRB3 AIM2 AKAP13 ALOX5 ANGPTL4 ANK2 ANKRD28 ANKRD36BP2 ARAP2 ARHGAP9 ARL4C ATP1B3 ATXN7 AVPR1A BCL11A BCL11B BCL2L11 BCORP1 BIRC3 BTLA
BTN3A1 BTN3A2 C16orf54 CAMK4 CARMIL2 CCL19 CCR4 CCR6 CCR7 CD1E CD226 CD247 CD274 CD37 CD38 CD3E CD48 CD5 CD52 CD53 CD6 CD7 CD74 CD96 CDC42EP3
CDC42SE2 CEMIP2 CH17-212P11.4 CH17-224D4.1 CH507-42P11.8 CIITA CISH CLEC1A CTLA4 CXCL13 CXCR4 CYFIP2 CYTH1 CYTIP DAPP1 DERL3 DOCK10 DOCK2 DUSP5 ELOVL7 ENTPD4 ERN1 EZR FCRL5 FDCSP
FER1L4 FGD2 FGD3 FOSL2 FYB1 GADD45A GCNT4 GPR171 GPR84 GVINP1 HIF1A HLA-B HLA-DMA HLA-DOA HLA-DOB HLA-DPA1 HLA-DPB1 HLA-DQB1 HLA-DRA HLA-E HLA-F HNRNPA3P15 HSH2D HYOU1 IGHGP
IGHV1-69-2 IGHV1OR16-1 IGHV3-15 IGHV3-53 IGHV3-7 IGHV3-74 IGHV4-4 IGKV1-12 IGKV2D-29 IGKV2D-30 IGKV3-11 IGKV3D-11 IGKV3D-15 IGLV2-8 IKZF1 IKZF2 IKZF3 IKZF4 IL18R1 IL21R IL2RG IL7R INPP5D IPCEF1 IRF4
ISG20 ITGA4 ITGAL ITK JAK3 KBTBD8 KCNA3 KCNK3 KCNN4 KLHL6 LAMC3 LAMP3 LAX1 LEF1 LGR4 LIMD2 LIMK2 LPXN LY9 MEI1 MFSD12 MROH7-TTC4 MYO1G MZB1 NEBL
NELL2 NFATC2 NFKB2 NLRC5 NOSTRIN NUP210 OAS2 P2RY10 PAX5 PCDH17 PDE10A PDE4B PDK1 PGGHG PHF24 PIK3IP1 PIM2 PLA1A PLAC8 PML PNOC POU2AF1 POU2F2 PRDM1 PRKCB
PRKCH PROK1 PSD4 PTCH2 PTK2B PTPN22 PTPN7 PTPRC PTPRCAP RAB11FIP4 RAB39B RAC2 RASGRP1 RASIP1 RELT RHOH RNF122 RP11-564A8.8 RPL4P6 RSPO1 RUFY4 RUNX3 SACK1A SASH3 SCML4
SDC1 SEL1L3 SELL SEMA4D SEPTIN6 SGK2 SIPA1L1 SLAMF1 SLAMF7 SLAMF8 SLC10A6 SLC17A9 SLC2A3 SLC4A7 SLC7A5 SMCHD1 SP110 SP140 SP6 SPN SPOCK2 SPRY1 SSR4 STAT4 STRBP
TAF1D TAP2 THEMIS TIFAB TLDC2 TMEM156 TNFAIP1 TNFAIP3 TNFRSF13C TPD52 TRABD2A TRAF3IP3 TRBC1 TRBC2 TRIM22 TTI2 TUT7 TXK UBD UPP1 WASHC2A WDFY4 ZBP1 ZC3H12D ZNF354B

Down-regulated or lower (250):
AC063976.7, ACKR3, ACOT8, ACOX2, ACTL10, ADAMTS2, ADAMTS5, ADGRA2, ADGRA3, ADGRG2, ADH1C, AKIP1, AMOT, ANKMY2, ANKRD27, ANOS1, AP000350.6, APOB, ARHGEF33, ARID3A, ARRDC3, ASPN, AXIN2, AXL, BMP4,
BMP7, BMPR1A, BRAP, BSCL2, C10orf71, C11orf68, C17orf58, C1D, C1QTNF7, C6orf132, CABLES1, CACYBP, CCDC127, CCNG1, CD248, CD276, CDC14B, CDKN2AIP, CDS1, CENPS, CEP126, CIBAR1, CLDN12, CLDN18, CLEC3B,
CNRIP1, CYBRD1, CYP26B1, DAB1, DAB2, DACT2, DBN1, DCBLD2, DDX11L9, DENND10, DERA, DIO1, DNAH11, DNAJC19, DPY19L4, DSEL, DUXAP9, EFS, ERGIC1, ESD, ETV5, FAM114A1, FAM182B, FBLN5, FBXO17,
FERMT1, FIGN, FMOD, FNDC5, FOXRED2, FPGT, GAN, GPC6, GPR34, GPSM2, GSDME, GSTM2, GSTM3, GUCY1A2, HAS3, HBA1, HBA2, HBB, HLTF, HNRNPA1P29, HNRNPCP7, HOMER3, HOXB2, HPGDS, HSD3B7,
HSPA7, HTRA1, HTRA3, HUNK, IFT70B, IGFBP3, IL17D, IPO5P1, IRS1, ITGA9, JPT2, KANK2, KBTBD6, KCND2, KCNJ5, KCTD16, KHK, KIAA1614, KLHDC10, LGI2, LILRB5, LINC02693, LMX1A, LOC102724594, LOXL1,
LRP1B, LRP4, LTBP3, MAGEH1, MAMDC2, MCOLN3, METTL14, MEX3D, MFAP4, MICU3, MMP14, MNT, MS4A14, MTX3, NACAD, NAV1, NDFIP2, NEXMIF, NFIX, NHSL1, NIPA1, NKIRAS1, NOVA1, NTM, NUTM2D,
OSCP1, OVCA2, PALB2, PCDHB2, PCDHB3, PDGFC, PES1P2, PGAP4, PHGDH, PIK3C2B, PIK3C2G, PIP4K2B, PKD1L2, PKDCC, PLBD1, PLBD2, PLCD3, PLEKHH3, PLGLB2, PMP22, PNMA1, POFUT1, PPP1R1B, PPP1R36, PROX2,
PSMD5, PTPN21, PXDNL, RAB32, RAB3IL1, RBPJ, RCOR3, RP11-147L13.7, RP11-244H3.4, RP5-1187M17.10, RP9P, RPL24P8, RPS2P5, RYR1, SAMD14, SCN9A, SDC2, SEMA3C, SGCE, SHISA6, SKP2, SLC17A5, SLC25A43, SLC61A1, SMAD6,
SMS, SNX33, SPDYE11, SPIN1, SPSB4, SPX, SSH3, SSPN, STXBP6, SYNM, TBC1D12, TBX3, TDP2, TECRP1, TENM3, TIGD2, TIMP2, TLCD3A, TLR5, TMX2P1, TNXA, TNXB, TPCN1, TPPP, TPPP3,
TRIL, TRO, TSTD3P, TTC3, TULP3, ULK2, USP30, WSCD2, YY2, ZBTB47, ZDHHC11B, ZFX, ZMAT3, ZNF174, ZNF354C, ZNF391, ZNF398, ZNF503, ZNF510, ZNF569, ZNF623, ZNF664, ZNF691, ZNF704, ZNF727

Gene list: Transcriptomics Mesenteric Adipose Crohn GSE156044 1
Study: GSE156044
